# Azithromycin-50 mg/kg in Water-Rat-Liver-3d

Organism: Rattus norvegicus
Source: Enrichr library DrugMatrix
Set type: genes differentially expressed in rat or human cells and tissues after a compound
Resource: https://ntp.niehs.nih.gov/drugmatrix/

Up-regulated or higher (347):
Hcfc1r1, Bnip1, Amigo3, Fasn, Unc50, Ctsh, Dnajc3, Slc38a3, Hoga1, Pc, Mrpl15, Tst, Tmpo, Mrps12, Wfdc2, Lsr, Myd88, Manbal, Fcf1, Stap2, HSD3B, Rbm25l1, Atp5mc2, Hrk, Tmem50a,
Rpl21, Erlin1, Manf, Rps10, Arl1, Msmo1, Psmc4, Cstb, Abcc2, Vamp1, Tram1, Alad, Nfe2l2, Nipsnap1, Ndufb8, Gmppa, Cyp2c22, Mtarc2, Dao, Mbl1, Ldha, Tmem176a, Urah, Adora1, Cfi,
Mrpl16, Slc7a7, Cmc1, Slc34a2, Desi2, Anapc11, Cox19, Slc37a4, Akr1c3, Cpq, Ppp1cc, Gadd45gip1, Psme1, Atp6v1c1, Cxcl9, Gss, Isca2, Serpina11, Ndufb10, S100a4, Acsl4, Pkig, Stip1, Trappc6a, Atp5pb,
Mcee, Slc22a7, Trap1, Psma2, Pebp1, Rdh11, Psma4, Crem, Thnsl2, Usp18, G6pd, S100a16, Prph, Fkbp1a, Kdm5b, Lamtor1, Mvd, Cavin3, Nme1, Yipf5, Vps29, Acp2, Acox2, Jagn1, Cdip1,
Adipor2, Bri3, Mgat1, Wdr12, Vps25, Mgst1, Sdhb, Hspa8, Adh1c, Gjb1, Taf11, Cyp2c11, Pklr, Mterf4, Sirt7, Cyb5a, Selenop, Sdc2, Atp6v0b, Samm50, Cd302, Zeb1, Odc1, Mtch2, Herpud1,
Acadl, Dynll1, Rufy3, Snx24, C1h11orf58, Khk, Hddc2, Upb1, Srsf5, Usp2, Cpn1, Tbca, Kansl2, Tubb4b, Plgrkt, Slc2a2, Pgrmc1, Ywhah, Naxd, Pnp, C9, Apoa2, Ppie, Srd5a1, Serpina3m,
Timm13, Cox14, Hspb8, Dcxr, Npc2, Copa, Hacd2, SULT1C1, Psmd13, Grpel1, Gstm1, Gsta3, Cops4, Btf3, Tsc22d1, Uqcc2, Churc1, Polr2c, Acaa1b, Ep300, C5h1orf210, Msrb1, Mat1a, Eif3g, Dmac1, Prodh2,
Polr2i, Cope, Lamtor4, Map2k5, Btbd2, Rcl1, Amacr, Serpina3n, Arf5, S100g, Tat, Rnls, Bloc1s2, Hsd17b6, ARD1, Egln1, Ppa1, Sod1, Dnajc15, Id3, Mtarc1, Gda, C4bpa, Ttn, Copb2,
Psmd6, Tmem126a, Sumo3, Tceal9, Psmb3, Usp5, Ugt2b15, Rarres2, Hpn, Pip4p1, Apoc1, Eif4a1, Psmb7, Rpl6, Slc7a9, Erp29, Nr0b2, Enpp2, Nudt14, Haao, Bckdhb, Hadh, Cpb2, Plpp3, Iah1,
Stmp1, Ca3, Spcs3, Gstp1, Slc2a5, Hal, Csde1, Ccdc59, Uxt, Lamp1, Mpc1, Dhrs1, Mrpl17, Mrps11, Prdx4, Prdx2, Adi1, Rraga, Akr1a1, P4hb, Acly, Rnh1, Sparc, Ndufb11, Ostf1,
Lcat, Uox, LOC100912041, Klkb1, Psme4, Hao2, Nme6, Ubl4a, Mrps24, Puf60, Rpl10a, Use1, Ivd, Mrps16, Acadvl, Tprg1l, Cpt1a, Sds, Aspg, Ppp1ca, Dpys, Pmvk, Pcf11, Stbd1, Mrpl10,
Mgmt, Unc5a, Lhpp, RGD1309362, Gabpb1, Rnase4, Gpat4, Otc, Sec11a, Mrpl28, Nedd8, Mgat2, Sdf4, Fkbp11, Rps3a, Slc22a18, Eif2s1, CES5, Mgat4b, Sult1e1, Nsdhl, Psmb10, Yipf1, Grhpr, Abhd8,
Ccs, Hsd17b2, Ugdh, Larp7, Pah, Tmem97, Uso1, Apoe, Cdc42, Ung, Ndufaf8, Tmem256, Gne, Lias, C18h18orf32, Comt, Ces1c, Cops9, Naxe, Serp1, Echs1, Plg, Yrdc, Smad5, Rps6,
Mrpl9, Tnfrsf9, Babam2, Proc, Ctsc, Ndufs7, Tyrobp, Bsg, Gtf2b, Pemt, Baat, Shmt2, Gsta2, Cyp2a2, Cbr4, Cldn3, Dctpp1, Tuba1b, Fam98a, Stac3, RT1-Da

Down-regulated or lower (253):
Aadac, Aadat, Abcb11, Abcc6, Acaa2, Acat1, Acox1, Adhfe1, Adora3, Adtrp, Auh, Ahcy, Aif1, Akr1c14, Akr1d1, Akr7a3, Alb, Aldh3a2, Aldh6a1, Amfr, Ang, Ankrd13c, Aox1, Apcs, Apoa1,
Apoa5, As3mt, Asgr1, Atp5f1a, Atp5f1c, Atp5mc1, Atp5mc3, Atp5mf, Atp6ap2, Avpr1a, Azgp1, C10h5orf15, C1qbp, C2, C3, C4bpb, C5l1, Calm2, Capn15, Carhsp1, Cbs, Cd14, Cd63, Cdc50a, Cdh1,
Cdipt, Cdo1, Cept1, Chmp5, Chpt1, Cmpk1, Cnppd1, Cp, Cpd, Crot, Cth, Cxcl12, Cxxc5, Cycs, Cyp1a2, Cyp2c6, Cyp2e1, Cyp3a18, Cyp3a23-3a1, Dapk1, Decr1, Depp1, Dgat2, Dhtkd1, Diaph1,
Dus1l, Dusp3, Ece1, Eci3, Ei24, Enpp3, Esd, Etfb, F5, Fabp1, Fabp7, Fahd2a, Fbxo9, Fetub, Fmo3, Fth1, Furin, G6pc1, Gamt, Gbe1, Gc, Gckr, Gdi2, Ghdc, Glod5,
Glul, Gnmt, Gstt3, Hacl1, Hadhb, Hibadh, Hmga2, Hnrnpk, Hnrnpm, Hp, Hrg, Ibsp, Icam1, Immt, Inmt, Insig2, Ip6k1, Irak1, Irf2bpl, Itih3, Itih4, Itpa, Kank1, Kcna2, Kdelr1,
Kdelr2, Kynu, Lamtor2, Ldhal1, Lgals8, Lipc, LOC120102456, Macrod1, Maob, Marchf6, Mdh2, Mgat3, Mif, Mrps30, Mrps35, Mrps5, Msl2, Myh9, Ndfip1, Ndufa3, Ndufa5, Ndufb7, Ninj1, Nipsnap3a, Nlgn2,
Nme2, Nnt, Nptxr, Nrbp2, Nudt4, Nupr1, Orm1, Os9, Osbpl9, Osgin1, Pabir1, Pacc1, Paxx, Pcca, Pck1, Pdia3, Pecr, Perp, Pgk1, Pkdcc, Plbd2, Plekhf1, Pnpla2, Pnrc1, Pon1,
Pon2, Popdc2, Ppp1r3c, Psma5, Psmb4, Psmd2, Psme2, Pxmp2, Rab5if, Ran, Rbis, Rbm39, Rdh7, Retsat, RGD1561181, Rheb, Rida, Rnaset2, Rpl10, Rpl12, Rpl32, Rpl39, Rps15, Rps17, Rps19,
Rps20, Rps8, Rpsa, Scp2, Sec11c, Selenoi, Sephs2, Serpina3c, Serpind1, Sert1, Slc19a2, Slc22a1, Slc25a30, Slc27a2, Slc38a2, Slc6a13, Slco2b1, Smpd1, Snw1, Son, Spp2, Sptbn1, St3gal6, Stard10, Stt3b,
Sult1a1, Sult2a1, Tacr1, Tfrc, Tgoln2, Tm4sf4, Tmed2, Tmem14c, Tmem150a, Tmem205, Tollip, Tpt1, Ubl3, UGT1A6, Uqcrc2, Uqcrh, Vdac3, Vegfa, Vmp1, Vps51, Vrk3, Vtn, Wbp1l, Wbp2, Xylb,
Zfand6, Zfhx4, Zfp36l1
